Set: CPC011 A549 24H-tegaserod-10.0
Species: Homo sapiens
Database: Enrichr library LINCS L1000 Chem Pert
Set type: genes differentially expressed after treatment with a drug or compound
Resource: https://clue.io/

Up-regulated or higher (73):
HAVCR1, CARMIL1, CDC14A, STK10, LSM14A, EHD3, NPC1, CCHCR1, EDEM3, KBTBD2, ATG10, BCR, CZIB, ASAP3, FBXO11, CREB1, ARHGAP25, DNAI2, ITGB6, ARID3B, INF2, DTNA, CRYGB, JPT2, EZH2,
DDX31, CEP76, GGCX, HSD17B11, CAV1, HEMK1, ING1, CASP1, DCAF6, AQP1, ACSF2, SNCA, PHKB, NAXD, APEH, DNAJC6, FFAR2, IFNA2, ALMS1, ABCD3, NOTCH1, CLDN7, CAV2, AKR1B1, NOS3,
CDH3, PPFIBP2, EMC7, ZNF821, FHL2, DPM2, DNMT3L, HNRNPAB, GGA2, ADCYAP1, C5, ITGA8, SMYD3, MNAT1, ASMT, NPTN, COL1A1, ATP6V1C1, ALDH3A1, AMACR, PNMA2, DSG2, BHLHE40

Down-regulated or lower (30):
- ATP6V1D (ATPase H+ transporting V1 subunit D)
- CEP135 (centrosomal protein 135)
- CHRNA5 (cholinergic receptor nicotinic alpha 5 subunit)
- RSU1 (Ras suppressor protein 1)
- ADRA1A (adrenoceptor alpha 1A)
- DKFZP434A062 (uncharacterized LOC26102)
- HNRNPH2 (heterogeneous nuclear ribonucleoprotein H2)
- LAMA3 (laminin subunit alpha 3)
- FGFR3 (fibroblast growth factor receptor 3)
- TOR1A (torsin family 1 member A)
- OXCT1 (3-oxoacid CoA-transferase 1)
- TRAM2 (translocation associated membrane protein 2)
- S100A13 (S100 calcium binding protein A13)
- EML3 (EMAP like 3)
- PLSCR1 (phospholipid scramblase 1)
- ASS1 (argininosuccinate synthase 1)
- CD68 (CD68 molecule)
- CENPC (centromere protein C)
- ATXN2L (ataxin 2 like)
- INSIG1 (insulin induced gene 1)
- BBLN (bublin coiled coil protein)
- BID (BH3 interacting domain death agonist)
- ADGRB3 (adhesion G protein-coupled receptor B3)
- FLAD1 (flavin adenine dinucleotide synthetase 1)
- CALU (calumenin)
- ZFAND5 (zinc finger AN1-type containing 5)
- BAIAP3 (BAI1 associated protein 3)
- PPID (peptidylprolyl isomerase D)
- LBR (lamin B receptor)
- SNHG20 (small nucleolar RNA host gene 20)
